# GSE157383 3 V 1 ABEMACICLIB HUMAN

Organism: Homo sapiens
Source: Enrichr library RummaGEO DrugPerturbations 2025
Set type: genes differentially expressed after treatment with a drug or compound
Resource: https://rummageo.com/

Up-regulated or higher (1623):
CITED2, SERINC5, MPV17, CD109, CTIF, BLNK, PCDH18, TSPYL1, SPTBN2, CDC42BPG, NEB, CD59, METRNL, FZD7, MAPK10, KCTD11, GARNL3, IQSEC2, NEK6, PCBP4, IGF2, ACSF2, MYH9, CRABP2, SORL1,
GPRC5A, C10orf67, BLCAP, ARSD, TMED9, CHRNB1, GRAMD4, C1D, CD63, DLGAP4, PCNX1, SMTNL2, RELL2, OSBPL2, CASK, TMEM191B, RAP2C, SH3BP5, ITIH2, BDKRB2, GSK3B, ATP13A2, BCR, RIMS4, QSOX1,
LNX1, DUSP6, LRBA, QPRT, CREB5, DSCAM, ARHGEF10L, SCGB1D1, LRCH1, S100A11, FRMD3, SETD7, SMIM5, ITPR1, PRKCSH, OR6B1, ITGA2, DCAF5, SLC12A4, CLIC3, GALNT2, MAOA, PIEZO1, IPO13, ZNF316,
COL14A1, ARRDC3, HLA-DPA1, AQP8, NPIPA2, MAVS, TRIM29, CARD6, ULBP2, CLSTN3, PLOD1, ATOSA, TMT1B, UBE2D4, STS, WEE2, CASQ2, PLPPR2, TRIM2, PHLDA1, KAZN, COQ10B, SLC22A4, NBPF15, SPINT1,
RSPH14, RPRM, NEO1, KRT19, FAT1, MCL1, CHST7, NDRG3, LIMCH1, CEP19, SCUBE2, GDPD3, REEP5, CD68, HYOU1, SIAE, EFR3B, CNKSR3, HSBP1L1, PRSS8, HLA-DRB5, ODAPH, PNKD, MYL12B, RAB18,
SIPA1L2, SCARF1, F2RL1, NPIPA9, ARMCX3, TMEM131L, NHSL3, UNC119, ZC3HAV1, LRRC56, METAP2, STX3, SMOX, STING1, CCDC127, DYNC2H1, DAGLB, CCDC197, PFKFB2, SAMD10, GNS, NOMO1, HOMER3, LACTB, EME2,
KLHL5, TINCR, ACE, ZFAND3, MMP15, TSPAN4, UBE2E2, MAPK11, ACSL3, PPP1R13L, TRIM54, MINK1, IL1RN, OSBPL9, TPM1, RBMS1, TRAF7, ENTPD2, SAYSD1, STX11, NBPF14, RCAN1, RUSC2, MDGA1, RETSAT,
MEGF6, TIGAR, PTK2, KNDC1, TTC39A, OXTR, CAMK2D, BDKRB1, TANC2, MAOB, SLC66A3, RNASET2, SH3TC2, APMAP, PRICKLE2, CIITA, NCSTN, CA12, ERGIC3, UPK2, CAMK2B, DAGLA, ATOX1, HR, ZNF428,
FAT4, FAM25G, PATJ, TMEM255B, AMOT, HIPK2, CDSN, LRSAM1, DSE, SLC66A1, DENND1C, POF1B, RHOD, SUPT6H, HEG1, EFHB, FITM2, RAB12, B3GNT3, PGM5, DNAJC28, MAN1A2, TTC9, RASGRF1, PAMR1,
NRCAM, OPTN, MBOAT7, RAB29, MICAL2, SUSD2, BNIPL, RRAGB, ACOT9, ACADVL, LFNG, ARRDC4, CD276, NDFIP2, PRLR, TM9SF4, GRN, AFF4, POMT1, IGIP, TMEM164, OTOGL, PCDHA4, STK38, MAN1B1,
SNX4, SLC7A2, CIMAP3, CLMB, MFSD1, SLC30A3, CHSY1, ZMYND15, DNAJC22, SLC6A6, VWA7, ZNF385B, SOD3, CLEC3B, PIK3C2B, CAPN6, PGLYRP2, TOMM34, SPATA2L, APP, MANBA, SEMA3E, ABCC2, ABCA5, RNF11,
PTPN3, PPP3CA, COL18A1, GALNT11, SOCS3, INTS13, SCO2, SRGAP2, DLC1, PCSK1N, PCNX2, B4GALNT3, PCDH10, BST2, ANXA9, TAGLN2, BBS2, VWF, SERINC2, VASN, NADK, NPTN, RGS11, SLC16A6, TXNIP,
MB21D2, TUBB3, HRNR, SPMAP2, FSTL3, PALM3, CCL24, KRT83, KLRG2, ADAM2, EXOC6B, PIP5K1B, IFI6, PRSS27, SLC35A1, HERC4, GPC6, ARHGAP18, TUBG2, TMEM45B, FAM89B, BMP8B, CCNJL, JAK2, SLC39A10,
CFAP251, IFIT3, TOM1L2, ATOSB, WNT6, RAB40B, OSGIN1, BAG3, AK4, CLDN1, DNMBP, ESPN, GALC, KCTD17, CCDC169, TM7SF3, MAPKAPK2, FSTL4, TMEM120B, ZNF367, HLA-DRB1, SEC14L1, LRRC15, CLPTM1L, RIGI,
ABCD3, SHFL, NAAA, FAM78A, EHF, SULF1, NBEAL1, FRK, RPS6KA3, THRSP, BOK, ADRA2A, APLP2, FGF1, WNT3A, FRAS1, ADPRH, KCNK13, ZFYVE1, SHC4, XG, SVOPL, PCDHA10, IBSP, TACC1,
TRAK2, ST8SIA6, GAL3ST1, NRP1, DAPK1, GOLGA2, NMNAT2, PDLIM1, RPN2, GABRG2, SYNJ2BP, SHROOM3, ABCA2, C14orf132, AIFM1, KLF8, DAPP1, RSPH4A, GGTLC2, MPZL1, FLVCR2, PINK1, TMSB4X, MYO5B, AP5Z1,
ACAA1, AMDHD2, ZNF488, SYT15B, HECTD3, CLSTN1, LPCAT4, STARD13, SH2D3C, TMPRSS6, RNF150, SPECC1, KLK5, ALOXE3, SLC22A31, TMBIM1, TAPBP, NAB2, GID8, ARMC9, GTF2H1, NPC1L1, TGFBR2, ASB9, MOCS2,
WWC1, ADIPOR2, VTN, ERP27, PTPRS, ARHGEF10, GLB1, TLE4, PIK3R3, CXXC5, TMED4, CXADR, UROS, P4HB, EIF4G3, EIF4B, NPDC1, DGCR2, NUTM2E, MUC5B, TLE1, PPP2R3A, PLK2, OPRD1, HUWE1,
DHRS1, DNAJB9, CDC42BPA, DBNDD1, GPATCH2L, IGSF10, PDGFB, MOK, CALHM1, CALB2, MBNL2, PAPSS2, PMEL, KCTD13, NPNT, KIAA0232, PPIP5K1, RTL10, TMEM229B, OPN3, ST14, ABCA4, TOLLIP, CXCL17, NXNL2,
KDM5B, EPHA4, CACNA1H, TNF, MXD1, EPAS1, VEPH1, SLC37A3, GUCY1A2, SORBS1, LAMB3, KIFC3, SNTG2, HLA-DRA, ARSG, DOCK4, INSIG2, CRACDL, TENT5B, GPR137B, RAB26, PAPSS1, FOS, ITM2C, LYPD1,
VIM, SEPTIN11, GNAQ, NRSN2, DNAI4, EPS8L2, HS2ST1, FBN1, TNFAIP1, RAB43, CBARP, KCNK5, DAG1, LYRM9, ATP7A, HLA-B, FBXL18, CXCL16, OSR2, TNFRSF12A, ABTB2, ARL15, LIG4, CCDC159, SCCPDH,
GIPC1, LIPH, IDUA, TMEM63C, GFUS, SLC45A1, RAP2B, ARHGEF17, TPRG1L, RAB24, SEMA3B, FLII, CNGB3, NOMO2, RBMS2, PLEKHM1, LRP12, NADSYN1, MAN2B2, PLEKHG4B, UXS1, TRPM5, AARD, TBC1D9, PHACTR1,
CNOT12, ANKRD35, SGPP2, GALNT5, ENTPD3, BBLN, ERMP1, HS6ST3, ALPK3, KYNU, NPAS3, ETV5, SEZ6L2, STAT3, ARHGAP31, IRF6, CELSR1, MCC, DUSP15, ATP6V0E2, ZBTB46, COL5A2, SUMF2, CRYBG2, ADAM15,
TMEM150A, TXNRD3, LAMP3, CARNS1, GM2A, ULK1, INPP1, VDAC1, MCCC2, SCGN, FYB2, INF2, ACVR1B, FAM178B, FOLR2, PRKAR1B, SLC17A5, GASK1B, PTPN14, ARAP2, EPS8L1, SMPDL3B, SLC45A4, TMSB10, SCN1B,
ACSS1, FCGBP, RNF223, MRC2, BTN2A2, DCDC2, TMPRSS7, BLTP2, NCF2, ELL3, ADAMTSL5, NPC2, UBTD1, IGF2R, CACNG4, CD24, FANK1, PLEKHA4, RPS6KL1, SIRAL1, PAX9, HLA-DQB2, SNAI3, ALDH1A2, PKM,
RXRA, POLN, HECW2, FRMD5, NKAIN4, ENTREP1, FNTA, PCSK6, PNPLA3, TMPRSS11A, SPPL2B, RAB19, RAB11A, CDK7, HBEGF, SNPH, IGFN1, CALCRL, VWC2L, ABCD1, DTNA, BATF, ADAM17, SNCG, PCDH9,
SEMA3G, DGKD, MGST3, WDR81, RDX, CYP4B1, TNFRSF11B, NTN4, CTSD, PDCD4, LTBP1, CYTIP, ZFHX2, KRT32, ELOVL2, TUFT1, ARHGEF37, GSN, ZNRF1, CDH10, WNT9A, CCDC160, RTL5, VWA5B2, PMEPA1,
SLC30A1, B4GALNT4, STEAP4, FGL2, KIF16B, ASAH1, PLEKHG5, NIPAL1, SLC2A1, SBF2, CYFIP1, NBPF3, ST3GAL5, UPK1A, CALML3, TENM3, WNT4, SRC, ITGA6, TRPV3, ARL4D, ADGRF4, ORMDL3, CNGA3, NOTCH2NLC,
TACSTD2, YPEL5, SALL4, SLC26A2, CD82, TSTD1, HES2, TMEM239, KRT86, CHURC1, PLPPR5, PHLDA2, ABCA7, SESN3, CYP46A1, ATG16L1, EPS8L3, TMEM132B, SLFN5, RASGEF1A, KRT18, AP5B1, VAT1, APOE, SYT8,
GPR107, ID3, AMOTL2, MYOZ1, ARL4A, RET, DLG5, PLEC, CLN8, TPSB2, ABCC3, HELZ2, SYTL5, ACOX1, NFIB, ANK2, GMIP, CHST11, BID, GPC5, PIK3AP1, RHOC, RND3, TNS1, PTAFR,
VPS13C, GFOD1, CTXND2, PLXNA2, LUZP1, RIN2, TCF7L1, IL18, AGRN, COL4A5, HHIPL2, EFR3A, EFNA3, ARSA, FRS2, MRPS21, PLSCR3, DGKQ, APOD, LAPTM4A, MXD4, KLHL28, ITPKC, INPP4B, PIK3R2,
EFCAB5, GLMP, TMEM147, SYPL2, PDIA5, TMEM64, MSX2, MCCC1, OGDHL, CYSTM1, CLIC5, MACROD2, MACC1, LURAP1L, JAK1, RNF222, LGI1, LAMP2, DNAJB4, LAMC2, MICAL1, MGP, RAPGEFL1, PLXNB2, LIF,
BEGAIN, HIP1R, LHFPL2, STC1, PRRT4, CCNA1, TMC6, ECE1, TSPYL2, PGM3, WNT7B, GPSM1, CAPN8, SACK1A, ABCA12, CHPF, OSBPL7, PRAG1, DPP7, LPCAT1, PDE6A, HPN, FAM110C, RSPH1, INHBB,
MAN2B1, PTPRK, CTSA, PLXNA4, MIEF2, STAT1, COL5A1, KLK6, TTLL9, LRRC75B, DDOST, SPRY4, VCAN, RAB6B, CHFR, ABCA13, LMTK3, MISP, COL4A6, CADPS, MGAT5, TMEM134, PLXNB1, ANO6, SLC35F6,
OAS2, GNPTG, CYP26B1, MXRA7, FAM8A1, SLC31A2, CPQ, SORCS2, GREB1, RAB7B, RNF103-CHMP3, HGD, CFAP99, NAGK, ARC, LRRC27, ZYX, CSRP1, ITGA3, HSPB8, RHOBTB2, UNC13D, SCD5, EFHC2, L1CAM,
GPR158, CERCAM, ZMAT3, FEZ2, VGLL1, SMIM29, MYPN, OTOF, DDAH1, MAN2A2, CTSO, SYT12, EML6, FNDC3B, IGDCC3, PBLD, TENT5C, ANXA3, GALNS, PCDHB8, PRICKLE1, CDKL5, UPK3B, CPAMD8, APBB1IP,
PPL, PRKCA, RGMB, UPP1, SATB1, CLEC16A, BCL2L1, ZSCAN32, ARHGAP26, MAPRE3, CRACD, HSD11B1L, SH3BGRL, JPH3, ISYNA1, DISC1, HMGN5, AACS, FIBCD1, MSLN, SLC16A4, PPARGC1A, CMTM4, ALAD, CEMIP2,
CALHM4, MXRA5, SPINT2, GDPD1, CEACAM6, WTIP, DNAJC6, MYORG, MAP6D1, CDK9, UQCC1, SDHA, SGMS2, ACER3, ATP13A4, COCH, CEMIP, CLCA2, TMEM86A, TMEM63A, KIF5C, KCNH8, SERPINA3, TFPI, LAMA5,
EGFL7, PUDP, ZFP36L1, PPIC, TNIK, AFAP1L2, PGLS, TLR9, SYN1, GPR155, KLHL35, PREX1, PCYOX1, CAPN5, PLEKHA6, CD47, SEPTIN8, SGSM1, ATL1, SERPINI1, FHIP2B, HLA-F, RHBDF1, PHACTR2, EGR1,
DNAJB2, SNTN, ATP6V0D1, IDS, QARS1, ATP6AP1, SHC3, TSPO, DAAM1, SLC43A2, ADM, NFATC2, EXOC7, KRT7, RASGRP1, ITGB2, EFS, GULP1, SPTB, BMP8A, RAB32, ATP11A, SSTR3, HABP4, ATP6V1H,
AMACR, LRPAP1, RIMS1, MUC3B, ADGRG1, LY6E, CELSR2, CSRNP1, SAMD4A, ZER1, GRIA2, CALR, SOX8, AHCYL2, PACS1, NOMO3, KRT16, PLXNB3, SLC16A10, TSPAN15, MGAT4A, NT5C3B, NPY1R, MYH14, KCNK2,
CAMK1D, ACER2, CLCN7, PLEKHH1, PEX6, GJB3, SOX9, TMED3, TLCD2, FHL2, SCUBE3, ATP6V1A, WIPI1, TBX1, LAMA4, CTNND2, HLA-C, MAF, GRB14, LGR4, ANK3, TP53INP1, PXDN, GLS2, IGSF3,
ATP9A, SHE, TSPYL5, AFAP1, JAZF1, LEPROT, PLBD2, GLDC, ADAM9, MAB21L4, FBXL17, TENT5A, APBA1, ATP7B, MICB, MATN3, NECTIN4, PARP8, SLC9A7, PID1, ITGB8, SULT2B1, FMNL2, KCNMB4, CPEB4,
SNX33, HPS5, PPM1J, ANTXR2, ABLIM3, NEIL2, GSTM3, REEP2, PROS1, FREM1, GPNMB, SALL3, DMXL2, ADAMTS15, LGI2, CD74, SYNPO, SPTLC2, NBEAL2, NOTCH2NLB, PDPK1, FZD9, GOLGA7B, UQCRB, TMPRSS4,
RWDD2A, SUSD6, MKNK2, PGAM4, P4HA2, ITGB1, LCMT1, DUSP2, SPTSSB, LGALS3, MAP3K1, RHBDD2, MATN2, PTHLH, TTL, SLC41A2, ABLIM2, SPRY3, JAM2, RAB11FIP5, WWC3, KRT37, CCDC120, SLC45A3, ITGB4,
FGD3, PTPN21, ELFN2, ZBTB40, UPK3A, ARHGEF33, ZFYVE21, TAF1D, TFF3, PDIA4, OSBPL5, BET1L, MARCKSL1, PYROXD2, GLRB, IL17RE, DEGS2, PCSK7, TOB2, PCP4, SNTB1, RBBP8, FGF17, RHOV, KCNN4,
GGCX, TGFA, JUP, PCDHA11, ENPP4, CEACAM1, DUSP22, RALGAPA2, RHOBTB3, TMPRSS3, NR4A2, DUSP16, MFAP3L, EGR3, TCTN3, FAM181B, EPHA1, CLDN23, SEPTIN5, GFRA3, SLC6A3, MAPT, TRIM38, ABCC10, GRHL1,
SAMD9, WLS, PRNP, CLU, LSR, RAB31, FOXC1, ZMYM4, CHD6, KIFC2, PRKCE, PEX5, PEDS1, LPIN2, C22orf23, TSPEAR, LATS2, LONRF3, ZNF425, GGTLC1, LDAF1, GPR137C, CLDN9, GABBR2, YPEL2,
S100A10, FGGY, TXLNB, TMEM40, FREM2, LRP1B, NIPAL2, SLC16A5, SELENOO, TMEM43, NICOL1, TTC17, CDC42EP2, ATP10D, RAB9B, TMED10, SMAD3, LRRN2, MPZL2, SFXN3, RSPH3, FAM13B, KRTAP3-1, CLCN4, AP1G2,
FNBP1, DNAJC3, KRT15, ZBTB7C, TIMP2, CIB4, ASPHD1, PIK3R1, EEF1A2, SLC25A45, RNASEH2A, ZBTB4, BMPR2, MCHR2, CHGA, PLCE1, B4GALT1, PRSS22, LTBP3, MOGAT3, BOC, WNT5B, AHNAK, UTRN, PLA1A,
DYRK3, MAN2A1, ENTPD8, MLLT3, NT5E, ACKR2, SLC12A9, PDRG1, LMBR1, REPS2, PTGER3, SERPINA1, COL12A1, PSAPL1, TLR6, MAGI3, P3H1, ZSWIM8, IGFL1, RNF24, BSCL2, ARHGAP9, SEL1L, KLF10, VTCN1,
NBPF10, ACTN1, LDLRAD4, PRKCZ, LMCD1, LAMB1, CCND1, MYO1B, ATP8A2, ASTL, SDC3, KRT13, PODXL, SLC46A1, CHPF2, TTC3, GPR153, MUC20, GRAMD1B, PGAP6, VPS18, PNCK, NEDD4L, APOL1, NBPF20,
FNDC11, BLACAT1, PFKFB3, ADGRE5, CNNM1, ABR, IZUMO4, KCNF1, EVPL, APBB2, TMEM79, TP53INP2, KIAA0513, TGM1, ENTPD6, SLC38A12, SEMA7A, KRT80, BEAN1, LYPD6, PIK3IP1, RHCG, REEP6, OVOL1, KIF26B,
RTKN, SLC29A4, MRS2, ATP6V0A4, PGM2L1, C2CD2L, SLC9A2, H2BC4, PTK2B, SLC2A11, PCDHAC2, PROM1, EPHB4, ITGB6, KCNG1, CALCOCO1, PCDHGB5, CISH, YIPF2, SLC25A30, RARA, PPP1R15B, PXMP4, STAT4, JUN,
PLCXD2, NHSL2, HSPG2, SFTPA2, CASD1, NATD1, ALCAM, VLDLR, ENPP5, LONRF2, C1QTNF6, TMEM38A, WFS1, GDPD5, ATP6V0E1, RELB, VASH1, AK8, BMP7, SNX29, SOX4, TIRAP, ALS2, PAQR7, RAB5B,
B3GNT4, MYCBP2, ANKRD42, CDH15, ADRB1, STX6, GSTK1, KDM7A, MINAR1, KRT8, SRPX, DIRAS1, ITGAV, GRHL3, DKK1, ANXA2, BCL11B, PDZK1, LAMA2, CACNB4, IL2RB, FKBP1A, RHOB, ACAD11, DOK4,
TBXAS1, KLF13, PDE9A, MIB2, TIMP1, MYRFL, MYO10, NCKAP5, TECPR2, CATSPERG, FRMD7, TMEM63B, BMP1, DIP2A, FAM13C, COLQ, PTPRF, SCN11A, LARP6, RAB3A, TNFRSF21, FGFBP2, UBL3, SPOCK2, IGFBP2,
CPE, ATP11B, ARK2C, PLD3, EPHX2, PPP2R5B, PLS1, PARD6B, ZNF462, RNF145, GRAMD2A, CGREF1, HMCN1, SUMF1, ABCC6, F2R, MECOM, RASSF1, RABIF, TCF25, EFEMP1, JAG1, TMEM132A, CLIP4, TPRN,
S100A14, GPC4, SULF2, CCSER1, CMYA5, EDEM2, SDK2, CPLANE1, SCARA3, WDR26, ASS1, GAS6, EHD1, PACRG, ZPLD1, CRIP2, DOCK3, FZR1, EEIG1, TRIM5, MVP, MYO7B, SLC1A1, PCDHA12, CLCN3,
CD81, MAST4, ZNF185, USP2, TIAM2, MLXIPL, CRIM1, KREMEN2, SAMHD1, TGFB2, ADAMTS1, PHLDB2, DUSP3, EGR2, PRSS23, STC2, SRMS, STOX2, PLCD3, CALCR, NXN, PIP5K1C, PCCB, MAP4K3, FMOD,
GDF7, FERMT1, NFASC, CASP8, NTSR1, SSPN, ARMH4, DOK7, TAX1BP3, ZNF365, MOAP1, UBL4A, RRAGD, CDK6, ARHGAP36, KRT23, SCARB2, PPP1R3F, SBNO2, PEPD, ESRRA, TSPAN3, CXCR5, BAIAP3, ZHX3,
EPOR, CNGA1, IGSF9, KDM6B, PTPRE, S100A8, SOWAHB, OLFML3, MDGA2, RAI2, LAMC1, CCDC92, AGO1, PIK3CB, C1orf226, ARPIN-AP3S2, ACAD10, ACSL1, ABAT, NAT9, KCNK15, FBXL15, SLC7A8, PLCB1, NUAK2,
SPHK1, RAPSN, LYPD6B, SPTAN1, ANKRD1, PDGFRL, SUSD1, MPG, FKBP14, DAB2, F11R, TTC14, STON1, CDO1, ITGA9, C11orf96, CUX1, ADAMTSL4, NOS1AP, HCN4, TMEM158, TBC1D2, ASPH, GGT6, PGCKA1,
SRCIN1, BIN1, EPN2, PLA2G4F, UNC5A, GAA, AMTN, RNF44, MAP1B, VGLL4, FAM135A, C6orf132, STUM, ERRFI1, MCOLN1, LHFPL6, NCKAP5L, PLAT, SUN1, PDE7B, GBP2, SLC25A18, LAMP1, SEC14L2, SERTAD1,
UBE2H, ADAMTS9, PYGL, SNED1, PLXNA3, BHLHE41, ACVR1C, AMZ1, ZNFX1, DUOXA1, MUC15, PTGES, PMP22, ARMCX6, PADI6, HLA-DRB3, CDH19, FYCO1, DNASE1L1, SPNS2, CCDC88C, RAB11FIP4, CTDSPL

Down-regulated or lower (406):
HNRNPU, PA2G4, PVALB, SKA2, PIGO, PHF19, SSNA1, SGK3, SYK, ARHGEF6, BRINP2, CCT5, CSRP2, ZWINT, HAUS5, DCLRE1A, APOBEC3B, WDR76, LSM6, TUBA1B, KHK, CTCF, GLE1, POLD3, HNRNPA2B1,
TMPO, CCDC74A, TMEM143, NCAPH2, SLC25A35, HIRIP3, HMGN2, DLGAP5, KIF22, UBE2T, CEP55, H1-0, EIF5AL1, AMOTL1, MAPK3, BLTP3B, RMI2, STMN1, KIF11, CDCA7L, ALPL, PPP2R5D, TLN1, MSRA, AIFM2,
NAV1, HSPBP1, CDCA5, POLA1, MRPL52, RNASEH2A, PTGR3, ANK1, NSD2, N4BP2, LRR1, NQO2, LRATD1, PATZ1, RANBP1, FXYD3, MRPS34, MTHFD1, SSRP1, IFT56, CENPH, HCAR1, CDC25C, MXD3, FAIM,
HNRNPUL1, RPA3, TAF3, EXOSC8, IPO9, RRM1, ZNF768, SFR1, ZDHHC16, ZNF480, CENPU, ZBTB12, TPX2, FGD1, PSMB6, MED16, NUSAP1, OTULINL, TSLIG3C, ZNF367, PSMD4, C8orf82, HDGF, KLHDC2, PELP1,
PADI2, MAZ, CTDSP1, CCHCR1, H2AZ2, RIBC2, BRINP3, CAPNS1, TK1, UGT2B10, KHSRP, CHN1, HNRNPUL2, ILF2, DERA, PCBP1, LDLR, CCNB2, PLEKHF2, NRM, TROAP, NEMP2, DHRS13, CDKN3, JADE1,
HAUS7, E2F2, ZDHHC2, LRFN2, FAR2, SIX2, YBX2, HMMR, CHPT1, FAM111B, MZT1, TIPIN, PKN1, MACROH2A2, TIMM10, H2AX, ING1, CASC3, TAF5, UROD, MND1, RBMX, TACO1, CENPV, IL27RA,
ENHO, EYA1, HMGB3, DARS2, SOX2, BAMBI, SLC29A1, ABHD2, CDCA7, SMC4, GALNT12, LBR, CRAT, PSRC1, NUCKS1, RFC2, PRPF38A, HNRNPD, JMJD8, ACTL6A, CHAF1B, CA2, MAD2L1, AURKB, FLOT1,
TCEA3, H2AZ1, TARDBP, H1-10, SOCS2, GADD45GIP1, TEX30, PRIMA1, PRIM1, DHFR, GRIK4, KAT6B, SET, KIF15, CENPM, NDC80, SNX10, CDKN2C, PSMC3, PACSIN3, TIPE1, PIR, DDX39A, TUBB, RHNO1,
LOXL3, TIMELESS, EPHA3, GDAP1, KRTCAP3, SF3A3, RUVBL1, SNRNP200, PLK4, SYTL4, LXN, FBL, NDE1, DPY30, TRIM7, TTK, CACYBP, HERC5, CALM2, NEK2, ST7L, RFC5, PTPN18, AAAS, COMMD4,
GNA13, USP1, NELFCD, IER3, NUDC, CHD3, PSIP1, CHEK1, NABP2, ACADM, RAD51C, IGFBP5, DDB2, PSMC5, KIF18A, XRCC5, SART1, MRPL11, BCL7C, ELP5, NFIX, SPAG5, SNRPA1, CNOT9, WASF2,
GPSM2, EXO1, DEK, GPS2, ACACB, KNSTRN, NUF2, COQ3, CXCR4, DCPS, HINT2, IRF2BP1, PIP4K2A, HNRNPM, UBE2C, SPC24, PRC1, TXNRD2, GRK6, CENPK, MAGOHB, NUDT1, RNF26, HMGB1, CLSTN2,
ASF1A, PSMA7, C5, PBK, MCM6, SIVA1, IMPA2, CCDC117, PTGES2, NIPSNAP2, IQGAP3, CEP15, BIRC5, UBXN11, CCNP, TCF19, DNPEP, DNAJC9, NCAPD2, CENPS-CORT, ANAPC15, HMGB2, KIF4A, RAD51, TPD52,
TBC1D15, TAFA5, CNTNAP2, SORBS3, HID1, UNC13B, RPP40, MIS18BP1, FTH1, CORO2A, H3-3B, DYNC2I2, SF3B3, PPWD1, TRIM14, H2AJ, KIF2C, COQ8A, LONP1, PSMC1, SKA3, PLIN2, PRPF8, HOXC11, DAZAP1,
ARL6IP4, DTYMK, GMNN, PTTG1, SAC3D1, RACGAP1, CENPQ, SLC44A4, LRRCC1, GPR135, BLVRB, PCLAF, TIMP3, SGO1, HERC6, FOXM1, CTNNAL1, HRAS, GINS2, AKAP12, SAP30, TSKU, CBR3, NR1D2, EXOSC3,
CLMN, GPR160, SMC3, TANGO6, MYBL2, SHISA8, CCNA2, DTL, TOP2A, HSD17B6, RNF138, SLC25A15, PCNA, ALYREF, TRIM28, CA8, NCAPG, MRPL39, NRAS, HNRNPA3, DUT, MPHOSPH6, PAFAH1B3, GPN3, ARL2,
EZH2, PITX1, PMF1-BGLAP, ANP32E, CNTRL, RAB27A, CAMK1, TARS2, SEPHS1, FAF1, NELFE, MRPL18, PRR11, SF3B2, CENPW, MCM5, ATPAF1, HNRNPH3, RAB33B, EEF2KMT, SPC25, CALM3, TMEM14A, EXOSC9, RFC4,
E2F1, MBOAT1, DMAP1, NUP88, MCM7, ISOC1

Study: GSE157383
